Trim24 Deficiency mouse GSE9012 sample 636
Mus musculus, Enrichr library Gene Perturbations from GEO

Study: GSE9012
Set type: genes differentially expressed after knockdown, knockout, mutation or overexpression of the named gene
Resource: http://www.ncbi.nlm.nih.gov/geo/

Up-regulated or higher (311):
Lpin1, Sparc, Wfdc17, Cd9, Psap, Pla1a, C3, Pabpc1, Itih2, Ifitm2, Angptl8, Egr1, Csad, Trf, Acsl5, Serpina12, Osgin1, Rpl19, Tmt1a3, Apoa1, Cyp8b1, F5, Nbr1, Gabarap, Scd2,
Pold4, Afp, BC048546, Cd74, Ifitm3, Gm13430, Hamp, H19, Fasn, Psmd8, Rps6-ps4, Apob, Serp1, Rbp1, Ambp, Hsd17b12, Hgfac, Tstd1, Abcb4, Jchain, Bex1, C1qb, Ubb-ps, Cd52, Hmgcs1,
Dusp1, Tmem254, Sptan1, Ly6a, Ugdh, Selenbp1, Morf4l2, S100a11, Lyz1, Cyp2d26, Eif4a1, Gapdh, Ghitm, Apoc1, H2-Eb1, Cd14, Igtp, Nme2, Slc40a1, Aox3, Elovl5, Fndc3b, Fcer1g, Tff3, Calm2,
Iigp1, Pdcd4, Ppib, Ncoa4-ps, Ephx1, Igfbp1, Lactb2, Srebf1, Pik3ap1, Cp, Ly6e, Cd81, Mpeg1, Pzp2, Pacsin2, Abcg5, BC094435, H2-Q7, Rhoc, Dnajb9, Ftl2-ps, Gng5, Ahsg, Eif5, Cebpa,
Calr, Mafb, Actb, Glyctk, H2-Q6, Ces2e, Gsta1, Slco1a1, Anxa5, Mbd1, Apoc2, Mug1, Rgs16, B2m, Rpl17-ps10, Hacd2, Itm2c, Lgals3bp, Cxcl9, Klf15, Hsd17b6, Dhcr7, Rac1, Rbp4, Pdia3,
Atf5, Ubd, Hsd3b5, Gvin1, Dstn, Iglc2, Vnn1, Tgm2, Hsp90b1, Igf2, Cyp2d9, S100a10, Tubb2a, C4bp, Slpi, Dnase2a, Cyba, Ang, Lgmn, D17H6S56E-5, Echdc2, 2310034O05Rik, Slc39a4, Arhgdia, Gclc,
Cpe, Tmsb4x, Sdhc, Cd5l, Rpl17-ps9, Gstm1, Serpina1a, Cyp4a12a, Apoa2, Ceacam1, Ctss, Hmox1, Slc7a2, Glud1, Adh1, Laptm4a, Serpina1c, Apom, Tnfrsf12a, Serpinb6a, Gm6788, Sc5d, Arhgdib, Akr1c18, Sh3bgrl3,
Gm3579, Hsp90ab1, Pfn1, Rnf149, Wfdc12, Iglc3, Gstm6, Ifi27l2b, Pltp, Ces2c, Msmo1, Sqle, Rpl27a, Elovl3, Fga, Cdh1, Capns1, Elovl2, C1qc, Spp1, Fgb, Cstb, Slc6a13, Plac8, Gpx4,
Sumo2, Krt8, Hsd3b7, Scd1, Ppia, Azgp1, Gstp1, Zfp36, Apoe, Acp5, RAB1, Clu, 1200016E24RIK, Rpl34, E430024C06RIK, Adgre1, Gm16374, Csde1, C6, Ctsd, Serpind1, Gstm3, A130040M12Rik, Cyp2a5, Psme1,
Col18a1, Serpinf2, Arf1, Gm4076, Pla2g12b, Srsf5, Pglyrp2, Bst2, Crot, Ifi47, Tuba1b, Myadm, Ifi27, Aqp1, Mknk2, Ptma, Gpi1, Lgals9, Neat1, Tyrobp, Hsd17b13, Krt18, Gys2, Reep6, Rplp0,
Atp1b3, Lpl, Cfl1, Ttr, Rhob, Gc, Serpina1b, Lgals1, Bhlhe40, Ptprf, Decr2, Cyp4a10, Gm12191, Hras, Fabp2, Cyp4v3, Cyb5r3, Igha, Bdh1, Tpm4, 3930401B19Rik, Serinc3, Herpud1, Tm4sf4, Igfbp2,
Rnaset2a, Mfge8, Selenop, Mug3-ps, Igkv8-30, Tle5, Fads2, Ly6d, Aplp2, Rdh9, Sqstm1, Txndc5, Dbp, Serinc1, Ltb, Actr3, C1qa, Vnn3, Tmed9, Nars1, Wfdc15b, Rbbp7, Cldn3, Sat1, Nedd4,
Mlf2, Tgtp1, 1200015M12Rik, Pim3, Itgb2, Plin2, Rrbp1, Actg1, Ap3s1, Lyz2, Serpinc1

Down-regulated or lower (289):
Aldh1l1, Arg1, Vkorc1, Cyp3a25, Rpl35a, Ugt2a3, Ces2a, Rpl3, Msrb1, C9, Atp5mf, Aadat, Cyb5a, Bhmt, Suclg2, Pon1, Rpsa, Itih4, Dnajc12, Ebp, Iyd, Serpina11, Aldh6a1, Acadvl, Gchfr,
Tfr2, Asl, Urah, Angptl4, Cyp2b9, Mup7, Cyp3a41b, Acadm, Hmgcl, Gstk1, Paics, Fgl1, Ndufv2, Gatd3a, Mup10, Gpld1, Cyp4f14, Wfdc21, Slc10a1, Acsm1, Cyp2c37, Leap2, Uqcr11, Cox7a2, Hsd11b1,
Serpina3m, Cpn2, Slc27a5, Eif3i, C8a, Agxt, Park7, Acta1, Igf1, Ndufs2, Apoa5, Pebp1, Bhmt2, Gm13363, Idh1, Etfb, Rpl7, Uqcrh, Gsta3, Rps2, Asgr1, Ndufb9, Slco1a4, Fpgs, Cisd1,
Ndufb6, Cyp2c50, Ndufb7, Ca5a, Gcdh, Oat, Acox2, Ahcy, Fetub, Cmbl, Orm3, Ndufb5, Fdx1, Mtarc1, Hebp1, Ftcd, Pnp2, Ces1c, Cox5b, Itih1, Slc37a4, Cox6c, Gcsh, Gstz1, Saa1,
Nnmt, Mt1, Plg, Ndufb11, Fah, Rps18-ps6, Ndufa5, G6pc1, Lect2, Aass, Slc38a3, Agmat, Dbi, Angptl3, Fxyd1, Inhca, Alad, Atp5f1e, Slc3a1, Akr7a5, Slc2a2, Ndufa13, Sult2a8, Prtn3, Dmgdh,
Nat8f1, Hgd, MARC2, Pnp, Mbl1, Gpx1, Rnase4, Sult1a1, Sult1d1, Cox4i1, Cyp2e1, Ces1d, Ces3b, Phlda1, Glrx5, Serpina4-ps1, Ech1, Ndufa9, Hagh, Prodh, Hpd, Ccs, Haao, Akr1c6, Upp2,
Agt, Slc47a1, Polr2l, Tmem14c, Mfsd2a, Dpyd, Cyp1a2, Rpl13, Bnip3, Ces1g, Ttpa, Phyh, Hibadh, Orm1, Upb1, Pgk1, Dcaf11, Rps8, Orm2, Apcs, Ndufs7, Cyp3a13, Cd1d1, Mup3, Lcat,
Rps5, Pemt, Pm20d1, Ugt1a10, Snhg8, Ctsh, Qdpr, Atp5pd, Slc22a1, Selenow, Acox1, Itih3, Cyp2c70, Cox5a, Gnmt, Mdh1, Cyp4a14, Tmem205, Cyc1, Pigr, Dap, Fmo3, Pah, Hadh, Hyi,
Cyp2f2, Hspd1, Khk, Dhcr24, Fh1, Apoc4, Atp5po, Ndufb10, Sardh, Ces1e, Inmt, Hmgn2-ps1, Ppp1r3b, Atp5f1a, Cyp2c29, Pecr, Ugt2b1, Mat1a, Cfh, Prg4, Echs1, Slc25a15, Pank1, Ddt, Oaz1,
F7, Cyp7a1, Ces1f, Uox, Tmt1b, Adtrp, Saa4, Serpina10, Cyp4f15, Fau, Hbb-b1, Aldh1a7, Chchd10, Acat1, Glyat, Atp5mk, Tmem256, Fbp1, Cyp2c54, Dcxr, Gm9790, AI195470, Saa2, Cth, Hacl1,
Gm8225, Ugt3a2, LOC100048884, Gsta2, C8g, Thrsp, Mt2, Amacr, Rplp1, Atp5me, Got1, Aldh1a1, Rgn, Bckdhb, Crp, Slc38a4, Serpina3n, Akr1c19, Pxmp2, Cyp26a1, Por, Oaz1-ps, Cyp2j5, Ebpl, Ttc36,
Rpl38, Sdhb, Cyp2b10, Amy1, Cox6b1, Noct, Hint2, Apon, Tcn2, Chchd2, Ndrg2, Enpep, Atp5mc1, Hba-a2
